CPC007 HA1E 6H-piceatannol-10.0
Homo sapiens, Enrichr library LINCS L1000 Chem Pert

Set type: genes differentially expressed after treatment with a drug or compound
Resource: https://clue.io/

Up-regulated or higher (61):
CKLF CEP72 GTF2H3 CDK10 AP3S2 GUCY1B1 PKP3 PRY CTF1 CCNL2 PRB1 B9D2 DAP ZNF821 EPS8 PMP22 PMPCA PTK2B SPACA9 ECEL1 APC2 C5 CAPRIN1 MCOLN1 ABCA4
AKAP1 KAT7 ATAD2 ITGB3 CEP76 ENSA PNLIPRP2 LDLR GYS1 NPBWR2 HNRNPA3 TBC1D31 CDC42EP1 CPS1-IT1 POLD4 HTR3A CREBBP DTL PPP1R17 AKAP13 BMP8B EIF5A ZC3H7B AMZ2 NARS1
ST3GAL6 BIRC2 KHDRBS3 GRN GUCY1B2 CNOT1 XK NR2F6 ADAMTS9 IDH2 ADH5

Down-regulated or lower (37):
- PTPN13 (protein tyrosine phosphatase non-receptor type 13)
- TIPARP (TCDD inducible poly(ADP-ribose) polymerase)
- DAXX (death domain associated protein)
- IDH2 (isocitrate dehydrogenase (NADP(+)) 2)
- FGA (fibrinogen alpha chain)
- ULK2 (unc-51 like autophagy activating kinase 2)
- CDK9 (cyclin dependent kinase 9)
- CEP85 (centrosomal protein 85)
- ME2 (malic enzyme 2)
- DTNA (dystrobrevin alpha)
- BTBD7 (BTB domain containing 7)
- P2RY13 (purinergic receptor P2Y13)
- MOG (myelin oligodendrocyte glycoprotein)
- PPID (peptidylprolyl isomerase D)
- NMT1 (N-myristoyltransferase 1)
- CD320 (CD320 molecule)
- NRIP1 (nuclear receptor interacting protein 1)
- ALOX5AP (arachidonate 5-lipoxygenase activating protein)
- ADCY1 (adenylate cyclase 1)
- MTHFD2 (methylenetetrahydrofolate dehydrogenase (NADP+ dependent) 2, methenyltetrahydrofolate cyclohydrolase)
- CRB1 (crumbs cell polarity complex component 1)
- C1QA (complement C1q A chain)
- ZFAND5 (zinc finger AN1-type containing 5)
- ADM (adrenomedullin)
- TCEA2 (transcription elongation factor A2)
- ASMT (acetylserotonin O-methyltransferase)
- DLK2 (delta like non-canonical Notch ligand 2)
- ERBB2 (erb-b2 receptor tyrosine kinase 2)
- GPRASP3 (G protein-coupled receptor associated sorting protein family member 3)
- MYO1F (myosin IF)
- PRAF2 (PRA1 domain family member 2)
- GZMB (granzyme B)
- HAVCR1 (hepatitis A virus cellular receptor 1)
- KCNJ5 (potassium inwardly rectifying channel subfamily J member 5)
- AP1M2 (adaptor related protein complex 1 subunit mu 2)
- GJD2 (gap junction protein delta 2)
- BIRC3 (baculoviral IAP repeat containing 3)
